# IFI6

Organism: Homo sapiens
Source: CM4AI KOLF21J CRISPRi Gene Perturbation Atlas, Harmonizome

Up-regulated genes (215):
TPRG1L, RFPL1, PTP4A1, TRADD, SERPINB10, NUTM2A, APOA1, PBDC1, CHST5, GPR6, CFH, IQCN, MS4A6E, EIF4E1B, PI16, C1QTNF1, ATP6V0D2, ZNF492, HLA-DQB2, ADAM2, CERKL, KCNN4, CEP104, MIER2, CFAP276,
CTNNB1, STEAP4, DDX43, UGT2B7, KRT17, PLXNB1, CEP295NL, IL18R1, GH1, TNFSF10, CNTN5, CPHXL, VWA7, EIF2S2, LRCH3, CCND3, OOSP1, TTC36, RNLS, MBLAC1, PRUNE2, ACOT7, LTF, OR52E4, MCMDC2,
PRPH, CCDC78, MEIKIN, ECSIT, KDELR1, SRPK3, TXNDC2, SLC18A1, COX7B2, ZNF341, IRX5, CCR7, TAS1R1, IL31, CCN5, BMP3, MUCL3, MINAR2, ZIC4, EME2, FOXJ1, SLC38A3, FBXO40, RRH, FSTL4,
GRAPL, H3-7, GYG2, OTUD6B, RGPD3, FAM76A, FXYD2, ZNF475, XCL1, CTRB1, RECQL, GNA12, LRIT3, BDKRB2, SFTPD, MIGA2, TDRD6, SLC25A33, MYEOV, MMP17, AMER3, GPKOW, HSPA5, CYP4F12, TMEM275,
CPNE4, MLLT11, RNPS1, C22orf31, PEX26, FANCL, TMPRSS4, RNH1, AHSG, PTH, ESPNL, DRP2, GLT6D1, CFAP45, LRRK2, OR51B5, NDST4, SOST, ABCC6, TSPAN19, STRIT1, C9orf50, PWP2, HERPUD1, NANOS2,
GPR52, CSNK2A3, NOTCH2NLB, KLK5, CFAP126, SCG2, CEP83, TRIR, CSF1R, LRRC72, DMRTA2, SDR16C5, CCDC170, NAV3, GBP3, AUH, ISL1, SLC35G5, CLDN9, SFT2D1, ANKS4B, PTGDR2, THEM5, SPDYE18, RHOJ,
CATSPERT, MEIS3, CYP17A1, C17orf107, LRRC7, ASIC3, TEKT5, PCDHAC2, ZNF254, OR52E5, GPAT3, ASB10, RNF19B, SEC23IP, SPINK9, SPMAP1, CXorf58, MDFIC, SYNJ1, NRDE2, PLIN4, ITGA8, PARP3, HMX3, FRMD1,
NCR3, KLF1, GOLGA8N, SPDYE2B, SIGLEC1, RFPL3, GIMAP4, SCRT2, SCRT1, GJA3, OR4M2, SQOR, CES5A, CRIP3, PFN2, AMACR, TMPRSS11F, DEFB108B, MINDY4B, KLK4, SLC45A2, RIBC2, OLFM1, ABRACL, PCYOX1,
LRRTM2, ZBTB2, SLX1B, SLC36A4, NRSN1, NPIPB8, HES4, PLCB1, CAPNS2, PIK3R6, DUSP26, GSPT2, PSG11, TMBIM6, RETNLB
